ICMT
Homo sapiens, CM4AI KOLF21J CRISPRi Gene Perturbation Atlas, Harmonizome

Up-regulated genes (238):
A1CF, AADACL4, ACCSL, ADAM12, ADGRA1, ADGRD1, ADGRF5, ADGRG5, AGR2, AKR1C8, ANKDD1B, ANKRD30B, APOL6, ARHGAP36, ARHGEF25, ARHGEF6, ARR3, ASB10, ATOH1, B3GNT6, BLK, BTBD19, C6orf118, C8orf48, C8orf74,
C9orf43, CA6, CALCRL, CAPG, CAPS, CATSPER3, CCDC178, CCL25, CCR3, CD72, CD80, CDK5, CENPVL3, CFB, CFH, CHI3L1, CHODL, CHRDL1, CIROP, CLCA1, CNTF, CNTNAP4, CPLX4, CPN2, CRACDL,
CRX, CTSE, CXorf58, DCAF4L1, DIO3, DMRTC2, DPRX, DSP, EAPP, EBLN1, ENTPD2, EPG5, ERAP2, ERVV-1, EVPLL, F2RL3, FAM193B, FAM221B, FAM3D, FBXL8, FBXO39, FCER2, FKBP1C, FOXK1, GFRA4,
GNAI1, GPBAR1, GPR85, GPT, GRAP2, GREP1, GRXCR1, GSTA1, GSTT2, H1-6, H2BW2, HAL, HBZ, HPX, HSPB7, HTD2, IFITM5, IGFL2, IL1A, IL3RA, IL6, INHBC, IRF4, IRGM, ITGAL,
KCNJ5, KCNK7, KCNK9, KCTD4, KHDC1, KLHL1, KRT82, LACC1, LBX2, LCOR, LOC107986837, LOC124902436, LRP11, LRRIQ1, MAGEB4, MAGEH1, MAGIX, MAMLD1, MAP3K7CL, MATCAP2, MB, MDFIC2, MEP1A, MESP1, MESP2,
METTL4, MGAM, MGAM2, MICU1, MR1, MRC1, MTPAP, NCF4, NDRG2, NECTIN4, NFATC4, NLRP6, NT5C3B, OR13C5, OR14A16, OR2AT4, OR51I2, OR52A5, OR52N4, OR56A3, OR6C2, OR7C1, OXT, P2RY13, PASD1,
PAX3, PCDH8, PCP2, PEAR1, PGM3, PGPEP1, PIK3R3, PIP, PITX2, PKD2L1, POU2AF1, POU3F3, PPCS, PPP1R3G, PRDM6, PRICKLE4, PTGER1, PTGS1, PTK6, RAP1GAP, RAP1GAP2, RETNLB, RGS4, RHCG, RNASE9,
RNF14, RORC, SBK3, SCG2, SCN4A, SDSL, SIGLEC11, SLC22A16, SLC46A1, SLC52A2, SNN, SPAG6, SPATA31G1, SPATA31H1, SRD5A2, ST6GAL1, STAT3, STOML3, SUSD3, SYN3, TAAR6, TAB2, TAS2R1, TBC1D19, TBC1D28,
TDRD10, THTPA, TIAM1, TMEM132E, TMEM179, TMEM184A, TMEM255A, TMEM38A, TMEM45B, TMOD4, TMPRSS11A, TNFRSF21, TNFRSF9, TNKS, TPPP2, TPRX2, TPTE, TRIM60, TRPM1, TTR, TUBA3E, USP34, VCX3A, VIPR2, WDFY4,
WFDC6, YBEY, ZC3H11D, ZC3H12D, ZDHHC6, ZNF132, ZNF23, ZNF319, ZNF404, ZNF518A, ZNF589, ZNF596, ZNRD2
